Organism: Homo sapiens
Source: Enrichr library LINCS L1000 Chem Pert
Set type: genes differentially expressed after treatment with a drug or compound
Resource: https://clue.io/

Up-regulated or higher (114):
- ABR (ABR activator of RhoGEF and GTPase)
- ACTB (actin beta)
- ACTG1 (actin gamma 1)
- AK2 (adenylate kinase 2)
- ALDH9A1 (aldehyde dehydrogenase 9 family member A1)
- ALG12 (ALG12 alpha-1,6-mannosyltransferase)
- AMDHD2 (amidohydrolase domain containing 2)
- AOX1 (aldehyde oxidase 1)
- AP1S1 (adaptor related protein complex 1 subunit sigma 1)
- AP2S1 (adaptor related protein complex 2 subunit sigma 1)
- APOE (apolipoprotein E)
- ARHGEF12 (Rho guanine nucleotide exchange factor 12)
- ARHGEF15 (Rho guanine nucleotide exchange factor 15)
- ASMTL (acetylserotonin O-methyltransferase like)
- ATF1 (activating transcription factor 1)
- ATP1B1 (ATPase Na+/K+ transporting subunit beta 1)
- ATP2C1 (ATPase secretory pathway Ca2+ transporting 1)
- ATP5F1D (ATP synthase F1 subunit delta)
- ATXN10 (ataxin 10)
- ATXN2L (ataxin 2 like)
- AURKA (aurora kinase A)
- BCL6 (BCL6 transcription repressor)
- C1QA (complement C1q A chain)
- C1QB (complement C1q B chain)
- C5 (complement C5)
- CACNG4 (calcium voltage-gated channel auxiliary subunit gamma 4)
- CACNG5 (calcium voltage-gated channel auxiliary subunit gamma 5)
- CAPN1 (calpain 1)
- CAPN10 (calpain 10)
- CASC3 (CASC3 exon junction complex subunit)
- CCDC106 (coiled-coil domain containing 106)
- CCL17 (C-C motif chemokine ligand 17)
- CCL25 (C-C motif chemokine ligand 25)
- CCR9 (C-C motif chemokine receptor 9)
- CDC42EP1 (CDC42 effector protein 1)
- CES2 (carboxylesterase 2)
- CHM (CHM Rab escort protein)
- CHRNG (cholinergic receptor nicotinic gamma subunit)
- CLEC1B (C-type lectin domain family 1 member B)
- CLEC4A (C-type lectin domain family 4 member A)
- CLN8 (CLN8 transmembrane ER and ERGIC protein)
- CMKLR1 (chemerin chemokine-like receptor 1)
- COL1A1 (collagen type I alpha 1 chain)
- COMMD4 (COMM domain containing 4)
- CPD (carboxypeptidase D)
- CRIM1 (cysteine rich transmembrane BMP regulator 1)
- CRTC3 (CREB regulated transcription coactivator 3)
- CRY2 (cryptochrome circadian regulator 2)
- CTAGE11P (CTAGE family member 11, pseudogene)
- CTR9 (CTR9 component of Paf1/RNA polymerase II complex)
- DBH (dopamine beta-hydroxylase)
- DCTD (dCMP deaminase)
- DKK3 (dickkopf Wnt signaling pathway inhibitor 3)
- DPT (dermatopontin)
- EHD1 (EH domain containing 1)
- EMC7 (ER membrane protein complex subunit 7)
- ENTREP3 (endosomal transmembrane epsin interactor 3)
- EPHA3 (EPH receptor A3)
- EPS8L1 (EPS8 signaling adaptor L1)
- ESD (esterase D)
- FERMT2 (FERM domain containing kindlin 2)
- FOSL2 (FOS like 2, AP-1 transcription factor subunit)
- FSTL3 (follistatin like 3)
- FUBP1 (far upstream element binding protein 1)
- GBE1 (1,4-alpha-glucan branching enzyme 1)
- GNA11 (G protein subunit alpha 11)
- GRIK1 (glutamate ionotropic receptor kainate type subunit 1)
- H2BC8 (H2B clustered histone 8)
- HAVCR1 (hepatitis A virus cellular receptor 1)
- HLA-C (major histocompatibility complex, class I, C)
- HLA-F-AS1 (HLA-F antisense RNA 1)
- HMOX1 (heme oxygenase 1)
- HSD17B11 (hydroxysteroid 17-beta dehydrogenase 11)
- HTR5A (5-hydroxytryptamine receptor 5A)
- HYAL4 (hyaluronidase 4)
- IL27RA (interleukin 27 receptor subunit alpha)
- INTS3 (integrator complex subunit 3)
- IRS4 (insulin receptor substrate 4)
- JPT2 (Jupiter microtubule associated homolog 2)
- KIRREL1 (kirre like nephrin family adhesion molecule 1)
- LAP3 (leucine aminopeptidase 3)
- LINC00472 (long independently transcribed non-coding RNA 472)
- LONP2 (lon peptidase 2, peroxisomal)
- LSM14A (LSM14A mRNA processing body assembly factor)
- MAP2K5 (mitogen-activated protein kinase kinase 5)
- MARS1 (methionyl-tRNA synthetase 1)
- MYO10 (myosin X)
- NEU2 (neuraminidase 2)
- NFATC3 (nuclear factor of activated T cells 3)
- NOS3 (nitric oxide synthase 3)
- NPHP4 (nephrocystin 4)
- NVL (nuclear VCP like)
- PHKB (phosphorylase kinase regulatory subunit beta)
- PLEKHH3 (pleckstrin homology, MyTH4 and FERM domain containing H3)
- POU5F1P4 (POU class 5 homeobox 1 pseudogene 4)
- PPARG (peroxisome proliferator activated receptor gamma)
- PPFIBP1 (PPFIB scaffold protein 1)
- PSMD9 (proteasome 26S subunit, non-ATPase 9)
- PTK2B (protein tyrosine kinase 2 beta)
- PUF60 (poly(U) binding splicing factor 60)
- SMARCA4 (SWI/SNF related BAF chromatin remodeling complex subunit ATPase 4)
- SMC1A (structural maintenance of chromosomes 1A)
- SPDL1 (spindle apparatus coiled-coil protein 1)
- STUM (stum, mechanosensory transduction mediator homolog)
- TBXA2R (thromboxane A2 receptor)
- TCP11L1 (t-complex 11 like 1)
- TJAP1 (tight junction associated protein 1)
- TM4SF1 (transmembrane 4 L six family member 1)
- TRIM13 (tripartite motif containing 13)
- UBE2C (ubiquitin conjugating enzyme E2 C)
- UGDH (UDP-glucose 6-dehydrogenase)
- VAV3 (vav guanine nucleotide exchange factor 3)
- WASHC3 (WASH complex subunit 3)
- ZNRF4 (zinc and ring finger 4)

Down-regulated or lower (69):
EPB41L1 OXCT1 AGPAT3 NRAS NCK2 P2RY13 IGFBP2 DNAJC4 CD86 CD24 GFRA2 CRK CRISP3 CASKIN2 CD84 ARF1 BMP1 STAT5B CRB1 IFRD2 EED GTF2A1 NRCAM ATXN7L1 ARFIP1
COBLL1 CYP21A2 MOG COPB2 CRYZL1 ARHGAP25 CDHR5 ABCA5 C2CD2 DPP6 PDIA6 CYP2A7 DEGS1 PHGDH LPGAT1 MELK PTPRK PSME2 CYLC1 KRT8P12 ALX4 TNIP1 GNAL HROB DDR1
ASS1 ARL1 C6orf62 EGFR GUCY1A2 ANXA5 RPL39L TIMM9 HAND2 RXYLT1 GABRE ATP8B4 TNFRSF21 BTC ASB1 GFPT1 HLA-DMA ABHD2 RPN1

Set: CPC001 PC3 6H-wortmannin-10.0
